# BRD-K65780164

Organism: Homo sapiens
Source: Harmonizome dataset LINCS L1000 CMAP Chemical Perturbation Consensus Signatures
Set type: small molecule perturbation
Association: gene-small molecule associations by differential expression of gene following small molecule perturbation
Measurement: gene expression by L1000 assay

Increased expression (315):
UCP1, NIPAL3, TBX5, PPP1R2C, CADM4, SAC3D1, RUNX2, TCP10L3, LRIT1, LLGL1, TRIM3, EMC1, ANGPT1, GFI1B, SMG7-AS1, PLA2G5, HDAC2, CSN3, BANF1, KCNMA1, CD5L, RPL23AP7, TPTE, COL19A1, PPFIA4,
P3H2, RYK, CTAGE11P, SLC14A1, CDC27, MAGEC3, CNGB3, EHBP1L1, DESI1, AMELY, ISG20L2, CDADC1, PRR16, SLC8A1, EXTL1, PSG3, ARHGAP22, PSG5, ARHGEF28, BMPR1B, AKT2, HS3ST3B1, OAZ3, RABIF, PKD1,
GYPA, MAGEA8, WNT16, MTHFD2L, GHRH, C1QTNF1, SEC14L4, MTSS2, ERN1, IL17A, ADRB1, HTR7P1, TECTA, PLEK2, TCF21, TFAP2B, POLB, GTF2A1, ONECUT2, YRDC, GAPVD1, B4GALT1, RSPH14, ELP5, HTR6,
LLPH, TBC1D22B, LINC00939, SPA17, TCEAL4, PPAT, ZNF442, ENTPD5, KRT13, DHPS, NIP7, PACC1, TIPRL, LPAL2, TRIM13, VASP, CACNA1C, APBB1IP, PCDHGA1, TP53AIP1, NACA2, SCNN1G, USP27X, MAP7D3, CAPZB,
DLEU1, MINAR1, TNNI3K, FAM120C, HSD17B3, KCNH1, FOXE3, PROP1, MIR600HG, CNKSR1, TRIM46, OSM, FGF5, SPEG, FUT1, FST, RAB30, EPB41L4A, CETP, VEGFC, SSX7, AZGP1P1, OTUD7B, PARVA, CRYBA1,
MYLK, MYL9, HOXB9, KCNV2, COTL1, SRRM1, AIMP1, IGFBP7, MT3, DPM3, CLDN7, TULP2, LRRC37A4P, SPP2, NABP1, ANKRD36, ARNT2, GLOD4, LBH, POMT1, LMOD1, EPCIP, LAG3, ISL1, POU4F3,
PRAMEF10, WASF1, CA5BP1, NOL10, CAPN1, GPR25, RSPH6A, NCBP2, KCNC4, TRPM2, CA5A, SSBP3, GLRA3, CR2, CYP2R1, TMEM147-AS1, CTAG2, FCN2, KCNJ3, SCN7A, SPANXD, KLF1, HIPK3, CRYGA, OGFRL1,
ACTL7B, ADSL, ZNF669, ETV2, PRDM16, ZNF460, CRCP, SIKE1, LCN2, RASSF8, PDE8B, SNRPD3, HRH4, MTA2, AKIP1, FOXE1, COL13A1, CD7, MAGEA4, NEK2, AP1M2, SMG1, KRT19, GUCY2D, TNFSF18,
KCNMB1, YWHAE, ARSJ, SFI1, CXCR5, GTF2H5, CACNA2D1, CSN1S1, PDLIM7, TMEM158, CYP3A4, AOX1, APAF1, GZMM, CHRNA4, CCDC85B, TOP3B, VAX2, RAP2C, MTMR12, PSORS1C1, DGKZ, NCOA2, ZBTB6, TMEM80,
GRHPR, POLR3F, MRGBP, PIBF1, DDX6, FOXK2, TAF7, KEL, KRT24, PAX9, CDH16, TAF7L, NMU, HES2, ST8SIA3, MLLT3, IRGC, PTPRJ, ASCL2, ZNF702P, EIF3I, CABP2, KCNK2, MYBPC2, PSMB6,
HAS2, PRM1, ALDH1L1, AVPR2, TAB1, MRPS10, HNRNPA3P1, DUSP21, CATSPERG, ASIC3, SH3TC2, ALX4, MYH15, SHQ1, KCNJ14, DIO1, DNAJC28, FTCD, ODF1, RAB23, DIS3, PSRC1, PSG6, PRR15L, CCL16,
ACKR5, ILK, PPM1F, ZNF41, HSD17B6, MRPS18C, SCN2A, SAGE1, PDE7B, AFF3, CSTA, SYNC, KCNH2, AFF4, NFIX, EXT1, PRICKLE3, SLC12A6, ART1, P2RX2, HBS1L, ZNF132, PLAAT1, COL8A1, BPNT1,
CA10, DDX47, PLAC1, MUSK, TAS2R9, TPST2, GAST, MRM3, VCX2, STAG3L4, ITGAE, DRAP1, FGF7, TARDBP, LTF

Decreased expression (254):
SGPL1, BIN3, CRYBG3, PER2, GAREM1, GAS7, IL22, NUP93, RALGPS1, SERPINA1, PIK3C2B, AFG3L2, MBD1, LSM5, POU2F1, ADCY1, SEC24C, PHLPP1, DCP1A, KCNK1, CNNM2, KIF5A, FAM174B, TCN1, R3HDM2,
C1QTNF3, PCSK5, LRIG1, GJA4, ARFGEF2, MAGI1, RPLP1, CHMP6, ADCK2, KPLCE, NPAT, FGF13, SALL2, SFRP4, SOBP, PNMA2, PANK2, PPP2R2B, C6orf47, COL14A1, USP4, PABPC3, DAAM2, AFF2, RUFY2,
EBLN2, ACVR1B, CCL13, RPL4, YWHAB, UGP2, GPRC5C, AMPH, NOD2, DAPK1, JMJD1C, GAB2, TIAM2, TAOK3, FKBP6, GYG2, PLCL2, MMD, PCBD1, ABHD4, GREB1L, CDS2, RPS2, SIK2, DSC2,
CTNND2, KIF13B, OLFML2B, ATP6V0B, SERINC5, MOCS1, MAFG, ENTPD4, RPL37, MTUS1, STRADA, RPS27A, SLC35D2, TPPP, PGR, CD70, RPL28, IGF1, PSME3IP1, ARID5B, UNC45A, HIVEP2, RNF39, SOX4, AACS,
HOXC4, ITIH5, IGSF9B, WHRN, SECISBP2, ZNF510, PURA, QKI, SLC30A1, WIF1, CAMK2A, FZD5, ARAP2, KCTD9, ADGRG2, RPS26, SLC39A8, PRRC2C, RPRD2, DNPEP, OCA2, ZNF770, SEMA4D, ZBTB44, CDSN,
LPGAT1, PIGZ, FMNL1, PHF20L1, ATP9B, RASAL1, SPON1, COX6C, PGBD5, SECISBP2L, FAM222B, GPR153, PER3, CTSE, DMTF1, AKAP8, AVPI1, CCL18, SYT1, POLA1, SLC19A3, TSC22D2, TNFRSF10B, GPM6B, CRYBG1,
ELMO1, PON2, TMEM164, BHLHE41, SLC68A1, CUX1, POF1B, PSMD11, ASAH1, DOK5, C2orf72, HDC, NKTR, FRY, LMTK1, CA6, CYFIP2, SMARCC2, XPNPEP1, MEOX1, PITPNA, ATP6V1B2, NAP1L3, STAT5A, ZNF839,
CNOT7, CILP, CHD9, CNOT1, SIAH1, F11R, NOS1AP, SCAND2P, PDGFRL, CNTLN, GOLGB1, RBM19, EGFL6, RPS27L, INTS9, TMCC1, SEMA4A, SEPTIN8, GARRE1, KCNMB3, HTR3A, UBE2V1, SASH1, PRDM10, COL5A2,
PTCH1, NAAA, RPS15, CHD7, LYPD1, CX3CL1, ADAMTSL4, CLBA1, RGL1, WDTC1, THTPA, PEX2, APOLD1, TRPC4AP, NCALD, SLC38A7, RPS6KA5, SLAMF8, CELF2, ZNF212, MATN2, TRANK1, MAP4, LSM6, SCN3B,
KCNMB4, SHC3, LAMP5, MMP26, NPY5R, KBTBD2, CLN8, CD209, FBXO21, GPRC5B, MTMR9, TRIM26, SIK1, SLC31A2, FA2H, HMBOX1, RAB21, IGFLR1, NUDT4, TAX1BP1, TAF1D, ZHX2, TSHZ2, LPAR2, TMEM140,
PGRMC1, RABEP2, ATP6V0E2, HDAC4
